# CPC019 HT29 6H-BRD-K62818989-10.0

Organism: Homo sapiens
Source: Enrichr library LINCS L1000 Chem Pert
Set type: genes differentially expressed after treatment with a drug or compound
Resource: https://clue.io/

Up-regulated or higher (26):
LSM14A CHRNA3 ICAM3 FAM13B CEND1 ZWILCH DIMT1 CCL5 EHMT1 NAXD ATF4 AGL TIPARP BATF RRP1B HSD17B11 EPRS1 ICOS NALF2 COL10A1 ADAM23 ADH5 USP22 ATF2 IGHM
DSG2

Down-regulated or lower (20):
ADAM28, ANXA11, ANXA2P1, APEH, ARFGEF1, ARHGAP25, CD84, CFLAR, DIAPH1, GABRR2, HUNK, KAZALD1, MAPKAPK2, PLCB3, RECK, SMARCA4, TALDO1, TANC2, XK, YRDC
